alpha-estradiol-5207
Homo sapiens, Harmonizome dataset CMAP Signatures of Differentially Expressed Genes for Small Molecules

Set type: small molecule perturbation
Association: gene-small molecule associations by differential expression of gene following small molecule perturbation
Measurement: gene expression by microarray

Increased expression (99):
- ADAM5 (ADAM metallopeptidase domain 5 (pseudogene))
- ADAMTS13 (ADAM metallopeptidase with thrombospondin type 1 motif 13)
- AIF1 (allograft inflammatory factor 1)
- APOBEC3C (apolipoprotein B mRNA editing enzyme catalytic subunit 3C)
- ARC (activity regulated cytoskeleton associated protein)
- ARHGEF12 (Rho guanine nucleotide exchange factor 12)
- ATN1 (atrophin 1)
- B9D2 (B9 domain containing 2)
- BAIAP3 (BAI1 associated protein 3)
- CAMSAP1 (calmodulin regulated spectrin associated protein 1)
- CASP1 (caspase 1)
- CAVIN1 (caveolae associated protein 1)
- CCL27 (C-C motif chemokine ligand 27)
- CCNO (cyclin O)
- CD52 (CD52 molecule)
- CDK6 (cyclin dependent kinase 6)
- CHST5 (carbohydrate sulfotransferase 5)
- COL1A1 (collagen type I alpha 1 chain)
- COL3A1 (collagen type III alpha 1 chain)
- COL5A2 (collagen type V alpha 2 chain)
- CTSZ (cathepsin Z)
- DMRT1 (doublesex and mab-3 related transcription factor 1)
- EDA (ectodysplasin A)
- EFNB3 (ephrin B3)
- EGR3 (early growth response 3)
- EN2 (engrailed homeobox 2)
- EPB41L4B (erythrocyte membrane protein band 4.1 like 4B)
- EPHB1 (EPH receptor B1)
- FCMR (Fc mu receptor)
- FGF16 (fibroblast growth factor 16)
- FLJ22184
- FOXC1 (forkhead box C1)
- FRAS1 (Fraser extracellular matrix complex subunit 1)
- GAP43 (growth associated protein 43)
- GATA4 (GATA binding protein 4)
- GK3 (glycerol kinase 3)
- H3C7 (H3 clustered histone 7)
- HIPK2 (homeodomain interacting protein kinase 2)
- HOXC8 (homeobox C8)
- HYMAI (hydatidiform mole associated and imprinted)
- IGHM (immunoglobulin heavy constant mu)
- JRK (Jrk helix-turn-helix protein)
- KCNN1 (potassium calcium-activated channel subfamily N member 1)
- KRT15 (keratin 15)
- KSR1 (kinase suppressor of ras 1)
- MAFF (MAF bZIP transcription factor F)
- MAN1C1 (mannosidase alpha class 1C member 1)
- MAOB (monoamine oxidase B)
- MAPK8 (mitogen-activated protein kinase 8)
- MARK4 (microtubule affinity regulating kinase 4)
- MBD2 (methyl-CpG binding domain protein 2)
- MC5R (melanocortin 5 receptor)
- MCAM (melanoma cell adhesion molecule)
- MCF2L (MCF.2 cell line derived transforming sequence like)
- MNMIP1 (manchette microtubule inner protein 1)
- MYCNOS (MYCN opposite strand)
- N4BP2L1 (NEDD4 binding protein 2 like 1)
- NIPSNAP3B (nipsnap homolog 3B)
- NME5 (NME/NM23 family member 5)
- NOL10 (nucleolar protein 10)
- NPHS2 (NPHS2 stomatin family member, podocin)
- NPM3 (nucleophosmin/nucleoplasmin 3)
- NPY1R (neuropeptide Y receptor Y1)
- NR5A2 (nuclear receptor subfamily 5 group A member 2)
- OR3A3 (olfactory receptor family 3 subfamily A member 3)
- PDPR (pyruvate dehydrogenase phosphatase regulatory subunit)
- PI4K2A (phosphatidylinositol 4-kinase type 2 alpha)
- PIP5K1A (phosphatidylinositol-4-phosphate 5-kinase type 1 alpha)
- PKNOX1 (PBX/knotted 1 homeobox 1)
- PLAC1 (placenta associated 1)
- PPP1R2C (PPP1R2 family member C)
- PPP1R37 (protein phosphatase 1 regulatory subunit 37)
- PTHLH (parathyroid hormone like hormone)
- RBFOX1 (RNA binding fox-1 homolog 1)
- RGL1 (ral guanine nucleotide dissociation stimulator like 1)
- RGS12 (regulator of G protein signaling 12)
- RLN1 (relaxin 1)
- SDC3 (syndecan 3)
- SIDT2 (SID1 transmembrane family member 2)
- SLC7A8 (solute carrier family 7 member 8)
- SNRK (SNF related kinase)
- SOX3 (SRY-box transcription factor 3)
- SRSF5 (serine and arginine rich splicing factor 5)
- SSPN (sarcospan)
- ST7L (suppression of tumorigenicity 7 like)
- TAF9B (TATA-box binding protein associated factor 9b)
- TCF3 (transcription factor 3)
- TGM2 (transglutaminase 2)
- TMC6 (transmembrane channel like 6)
- TP63 (tumor protein p63)
- TPM2 (tropomyosin 2)
- TSPAN1 (tetraspanin 1)
- TUBA3C (tubulin alpha 3c)
- TUBB2B (tubulin beta 2B class IIb)
- USP2 (ubiquitin specific peptidase 2)
- WDR33 (WD repeat domain 33)
- ZBTB22 (zinc finger and BTB domain containing 22)
- ZFP64 (ZFP64 zinc finger protein)
- ZNF287 (zinc finger protein 287)

Decreased expression (95):
- AARSD1 (alanyl-tRNA synthetase domain containing 1)
- ABHD17B (abhydrolase domain containing 17B, depalmitoylase)
- ADORA2B (adenosine A2b receptor)
- ALS2CL (ALS2 C-terminal like)
- ANP32A-IT1 (ANP32A intronic transcript 1)
- APBB3 (amyloid beta precursor protein binding family B member 3)
- ARRB1 (arrestin beta 1)
- ASAP1-IT1 (ASAP1 intronic transcript 1)
- ASPHD1 (aspartate beta-hydroxylase domain containing 1)
- BCAS1 (brain enriched myelin associated protein 1)
- BHLHE41 (basic helix-loop-helix family member e41)
- C14orf93 (chromosome 14 open reading frame 93)
- CBX8 (chromobox 8)
- CCDC186 (coiled-coil domain containing 186)
- CENPO (centromere protein O)
- CHST10 (carbohydrate sulfotransferase 10)
- CLDN15 (claudin 15)
- CLN6 (CLN6 transmembrane ER protein)
- CNKSR1 (connector enhancer of kinase suppressor of Ras 1)
- CORO2A (coronin 2A)
- CTDP1 (CTD phosphatase 1)
- CYP1A1 (cytochrome P450 family 1 subfamily A member 1)
- CYP26A1 (cytochrome P450 family 26 subfamily A member 1)
- DCP1A (decapping mRNA 1A)
- DDIT3 (DNA damage inducible transcript 3)
- EFNA3 (ephrin A3)
- EPB41L5 (erythrocyte membrane protein band 4.1 like 5)
- ERCC4 (ERCC excision repair 4, endonuclease catalytic subunit)
- FAM169A (family with sequence similarity 169 member A)
- FBXL15 (F-box and leucine rich repeat protein 15)
- FBXW7 (F-box and WD repeat domain containing 7)
- FOXD1 (forkhead box D1)
- FURIN (furin, paired basic amino acid cleaving enzyme)
- GAREM1 (GRB2 associated regulator of MAPK1 subtype 1)
- GPATCH3 (G-patch domain containing 3)
- GPRASP1 (G protein-coupled receptor associated sorting protein 1)
- GTF3C5 (general transcription factor IIIC subunit 5)
- GUSBP3 (GUSB pseudogene 3)
- H1-4 (H1.4 linker histone, cluster member)
- H2BC11 (H2B clustered histone 11)
- HOXC13 (homeobox C13)
- HTR1E (5-hydroxytryptamine receptor 1E)
- ID3 (inhibitor of DNA binding 3)
- IDI2-AS1 (IDI2 antisense RNA 1)
- IFT140 (intraflagellar transport 140)
- ITGA3 (integrin subunit alpha 3)
- KAT2A (lysine acetyltransferase 2A)
- KCNMB3 (potassium calcium-activated channel subfamily M regulatory beta subunit 3)
- KLHL36 (kelch like family member 36)
- KPTN (kaptin, actin binding protein)
- KREMEN2 (kringle containing transmembrane protein 2)
- LAMP3 (lysosome associated membrane protein 3)
- LGALS3BP (galectin 3 binding protein)
- MAB21L4 (mab-21 like 4)
- MOCS3 (molybdenum cofactor synthesis 3)
- MON1B (MON1 vesicular trafficking associated B)
- MPDU1 (mannose-P-dolichol utilization defect 1)
- MTERF4 (mitochondrial transcription termination factor 4)
- MYO9A (myosin IXA)
- N4BP3 (NEDD4 binding protein 3)
- NHLRC2 (NHL repeat containing 2)
- NOL12 (nucleolar protein 12)
- NPIPB3 (nuclear pore complex interacting protein family member B3)
- OPA3 (outer mitochondrial membrane lipid metabolism regulator OPA3)
- OR7E156P (olfactory receptor family 7 subfamily E member 156 pseudogene)
- P3H4 (prolyl 3-hydroxylase family member 4 (inactive))
- PAQR6 (progestin and adipoQ receptor family member 6)
- PLEKHA2 (pleckstrin homology domain containing A2)
- PNPLA6 (patatin like domain 6, lysophospholipase)
- PRKAB2 (protein kinase AMP-activated non-catalytic subunit beta 2)
- PYCR3 (pyrroline-5-carboxylate reductase 3)
- QPCT (glutaminyl-peptide cyclotransferase)
- QPCTL (glutaminyl-peptide cyclotransferase like)
- RNF19A (ring finger protein 19A, RBR E3 ubiquitin protein ligase)
- RPL23AP32 (ribosomal protein L23a pseudogene 32)
- RRAGB (Ras related GTP binding B)
- SCML2 (Scm polycomb group protein like 2)
- SEC22A (SEC22 homolog A, vesicle trafficking protein)
- SLC38A10 (solute carrier family 38 member 10)
- SLC67A1-AS (SLC67A1 antisense RNA)
- SP1 (Sp1 transcription factor)
- SP140L (SP140 like nuclear body protein)
- TBC1D17 (TBC1 domain family member 17)
- TCTN2 (tectonic family member 2)
- TH (tyrosine hydroxylase)
- THBS3 (thrombospondin 3)
- TMEM212 (transmembrane protein 212)
- TRDMT1 (tRNA aspartic acid methyltransferase 1)
- TUBG2 (tubulin gamma 2)
- UBQLN4 (ubiquilin 4)
- USP20 (ubiquitin specific peptidase 20)
- ZC3H3 (zinc finger CCCH-type containing 3)
- ZNF428 (zinc finger protein 428)
- ZNF767P (zinc finger family member 767, pseudogene)
- ZSCAN31 (zinc finger and SCAN domain containing 31)
